BRD-K43330982_-666_MCF7_24.0_h_10.0_um
Homo sapiens, Harmonizome dataset LINCS L1000 CMAP Signatures of Differentially Expressed Genes for Small Molecules

Set type: small molecule perturbation
Association: gene-small molecule associations by differential expression of gene following small molecule perturbation
Measurement: gene expression by L1000 assay

Increased expression (25):
- 1060P11.3
- APOD (apolipoprotein D)
- APOL6 (apolipoprotein L6)
- ASNS (asparagine synthetase (glutamine-hydrolyzing))
- BCL11A (BCL11 transcription factor A)
- CCNB1IP1 (cyclin B1 interacting protein 1)
- CSTA (cystatin A)
- CTSZ (cathepsin Z)
- DDIT4 (DNA damage inducible transcript 4)
- DDX21 (DExD-box helicase 21)
- GDF15 (growth differentiation factor 15)
- KANK1 (KN motif and ankyrin repeat domains 1)
- LY75 (lymphocyte antigen 75)
- MAP7 (microtubule associated protein 7)
- MLPH (melanophilin)
- PCK2 (phosphoenolpyruvate carboxykinase 2, mitochondrial)
- PHGDH (phosphoglycerate dehydrogenase)
- PLCB1 (phospholipase C beta 1)
- PSAT1 (phosphoserine aminotransferase 1)
- RPS4Y1 (ribosomal protein S4 Y-linked 1)
- S100A8 (S100 calcium binding protein A8)
- SEL1L3 (SEL1L family member 3)
- SERPINE2 (serpin family E member 2)
- TBC1D16 (TBC1 domain family member 16)
- WARS1 (tryptophanyl-tRNA synthetase 1)

Decreased expression (17):
MAFB, RGS5, CSRP2, HSPB8, EFNB2, VAMP8, TFPI2, PEG10, GLIPR1, ARNT2, LPAR6, SLPI, RGS1, MSLN, LGALS3, STAB1, FIS1
